Gene set: SA-1939838
Species: Homo sapiens
Database: Harmonizome dataset LINCS L1000 CMAP Chemical Perturbation Consensus Signatures
Set type: small molecule perturbation
Association: gene-small molecule associations by differential expression of gene following small molecule perturbation
Measurement: gene expression by L1000 assay

Decreased expression (1):
- CDCA4 (cell division cycle associated 4)
